Organism: Homo sapiens
Source: Harmonizome dataset NIBR DRUG-seq U2OS MoA Box Gene Expression Profiles
Set type: drug perturbation
Association: gene-drug perturbation associations by differential expression of gene following drug perturbation
Measurement: gene expression by RNA-seq

Increased expression (493):
MT2A, MBD3L2, MBD3L2B, TRIM48, PHLDA2, MT1E, TIMP1, PRR20G, FRG2, CCN2, TRIM49D2, MT3, MBD3L3, TRIM43, HBA2, CHGA, SYTL3, RAMP3, VGF, MBD3L5, ID1, MYCT1, NEFH, MT1X, TSTD1,
PLAUR, BATF, KRTAP2-3, CDC20, CKB, SPANXB1, FRG2C, TAGLN3, TRIM49B, GAPDH, FHOD1, LRRC8A, ETV4, TTC9B, INSL4, TMSB10, SERTAD1, DISP3, GCNA, ARC, CRTAC1, SPHK1, PAEP, RPS18, ID3,
FRG2B, INSC, LGALS7B, ZNF593, PPY, PTPN7, RPL18A, PLK5, CCDC85B, MT1H, SPNS1, TNFRSF12A, CYP1A1, PCDH1, PLPP2, CHRNA9, KRTAP19-5, GADD45B, MYL2, TUBB4B, CD3D, MAFF, RPS5, PMEPA1, HS3ST6,
SLC30A2, OLAH, KCNQ2, C1QL2, NFKBIA, SH2D2A, PITX1, CNFN, PCDH8, GABRD, CRLF1, GDAP1L1, SEMA7A, IRGM, MATK, ACTC1, PIKFYVE, MTSS1, RPL36, IER3, CLCNKA, RNASEH2A, IL6R, SCN4A, MAPT,
RHOB, SPANXA1, KISS1, HLA-E, SH2D3C, IMP4, CAMKV, RNASE1, IL21R, FBXL15, AVPI1, PER1, POMGNT2, IER2, KCNF1, SLC7A8, RPS15, PPIH, SPANXN5, OBSL1, DMBT1, LIMS3, C19orf81, LHX5, MRPL52,
TEX19, TERT, PRPH2, MMP9, GALR2, POLR2L, CATSPER1, FTCD, PLK3, LGALS1, TREM2, LY6H, NGFR, CLTB, RPL28, COL6A2, OLFM1, ADAMTS17, METRNL, SLC52A2, HAP1, ATF4, FOS, SCRT1, OSBP2,
KRT6A, ITGA5, ADRM1, ANKRD1, ATP1B2, PLXNA2, TNS4, ISG15, CA8, ITGB5, CSNK1E, NPDC1, NPPC, COL13A1, SBSN, HBA1, RPS16, HYAL2, PPP1R16B, PPP3CA, HAPLN3, KRT15, COXFA4L3, FIBCD1, ACOX2,
PPP1R15A, ITPKA, NDRG1, TGM2, CST7, EHD4, MSX1, ELFN1, NECTIN2, TMPRSS9, SIGIRR, PROCR, PLEK2, SCAND1, RRP9, RBM11, PPP1R1A, HES7, SLC16A3, KRTAP11-1, LAMA1, TENT5C, GAST, GPR3, CHST8,
SHD, HES6, SYP, GMFG, KHDC1L, MAFA, ADGRE1, AREG, SNX5, LRRC38, RASGRP2, UPP1, WSCD1, MYL12A, PHOSPHO1, CYTH4, MUC12, DEFB103B, C6orf58, CBX4, NEFL, RHOF, ZFR2, KRT34, TRIB1,
DAD1, FSTL3, CORO2B, SYN1, TMEM121, APEH, PGF, SGK1, SCG5, CFHR1, TRIML2, PTPMT1, PAQR4, ETV5, CARD11, PTRH1, USH1C, RCOR2, PHC2, NELL1, EEF1A2, KLC3, MAPK8IP2, ADM, B4GALNT1,
CCL20, RABAC1, TEAD4, TMEM205, FSCN1, PDLIM4, DGAT2, LRCOL1, ENAM, NCOA3, SERPINE1, KCNQ3, DENND10, SPANXA2, CRISPLD2, HMOX2, PTGS1, CSRNP1, DRC9, MEAK7, RGS2, FGFR1, CIRBP, PIM3, ACTN2,
HLA-A, CACNA1G, FRMD6, HEXIM1, GJB3, TMEM190, CPNE4, COMMD5, DNMBP, PHACTR3, LSR, CARMIL2, RRP12, NKD1, SLC3A2, C1QTNF2, FXYD1, CHGB, AEBP1, GCH1, INKA1, DRAXIN, RPL3L, ACOT4, TMOD1,
LAMC3, PTPRK, EXOSC4, CARHSP1, PCSK1N, CAMK2N2, DOCK6, PLIN3, CHD6, CDO1, N4BP3, PCDH7, ANTXR2, AKR1A1, LRWD1, PGCKA1, MAFK, NSUN5, CEBPA, SLX1B, CTNND2, POLR1D, RPL35, ASL, TMEM151A,
AP3B2, TMEM185B, ARID5A, EGFL7, LRFN4, CLDN1, DUSP7, GRHL1, SP6, MAL2, KRT19, DCLK1, UNC5D, RNF145, CLPB, TUBB2A, FOXD1, TRIM56, LETM2, LFNG, ANKRD11, SPANXN3, ENG, CDC42EP2, TFPT,
LRRC26, CD40, KLF2, DIRAS2, IL18, CSKMT, GALK1, CXCL8, SLC39A4, RFTN1, ITGA2, RELB, DHRS2, EMILIN2, COL22A1, NXF1, DERL1, SYNGAP1, GOLT1A, PRMT2IP, RIMKLB, NTF4, P3H3, SOX8, CSRP1,
NTRK1, NTMT1, RASD1, RPP21, PPM1J, FASTKD4, EHD1, KCTD11, IGF1R, NR4A1, PLAT, MARCO, PXDN, IL27RA, CYP4F11, DENND3, CCDC134, ESRRA, BCL2L1, MLPH, BEX2, HLA-F, TGFBI, SLAMF9, GALNT14,
CYTH1, MRPL34, RPL38, ZNF853, NCAPG, SGSM1, LCK, DUSP5, CACNA2D4, DAGLB, MMP15, NOCT, CTSH, FRMD4A, MAFG, IER5L, SOWAHC, CCNJL, ERCC1, MGAT5, GSTM3, C11orf96, KBTBD11, TNFSF9, TRIB3,
ALOXE3, RBBP6, ZNF296, IL1RAPL1, SLPI, RAMP2, KHK, AQP3, PLAU, SLC16A14, SIPA1, IMPDH2, APLF, BOLA2B, SLC25A4, AKAP12, SERPINB2, RIMS4, VASN, TRAF4, PPP1R26, ETV7, RAC2, INHBA, GPRIN1,
TRIM21, CHCHD7, HPCAL1, ACHE, SNAI1, CXCL3, CDK5R1, EEF1AKMT4, CALN1, SSTR2, SLC8B1, HCST, TRAF1, ADGRV1, TMEM59L, MT1F, CPLX1, GTF2F2, SYT5, CBR1, HPCAL4, STC1, DGAT1, NPW, NKX2-5,
SPAG4, IL11, SERPINB8, RPL22L1, SNCA, SRRT, S100A6, MRTFA, MTRF1L, TESC, SLCO5A1, VAT1L, BAIAP2, UST, RAP1GAP, IFI27L2, FSD1, KHDRBS3

Decreased expression (1027):
AP1M2, TPM1, FTL, TMSB4X, CLPTM1L, HDGF, GABARAP, STMN1, ERG28, FTH1, GUK1, BRK1, NPC2, CDK4, PCLO, COTL1, SCD, BEST1, AP2M1, YBX1, RPS27L, GNAS, ANXA10, CSDE1, PRDX1,
PHLDA3, ERH, URGCP-MRPS24, TRIP6, OST4, NDUFAF8, MAGED1, ANXA2, GPC1, PDLIM1, TAGLN, JTB, ZNHIT1, PPP1R14B, HSP90AB1, VIM, FDFT1, RNF5, PSMB5, NEDD8, CALM2, ARPC1A, SERPINH1, HSPB1, CNN3,
HAPLN1, DTYMK, S100A10, TYMS, MTCH1, CAV1, XRCC6, COPZ1, FSTL1, TSEN34, YWHAQ, NUCKS1, GNB1, CLTA, TUBA1B, LSM7, LAGE3, HNRNPC, PPP4C, C1orf198, CPA4, CALR, RHOA, CENPM, ST13,
HIGD2A, PMF1-BGLAP, CENPX, PACS1, EI24, PXMP2, KTN1, SFTPA2, PCBD1, EDN2, RANBP1, IFRD2, CDK2AP1, ATP5MF, RPLP0, AP1S1, CAVIN1, SIVA1, MIMS2, CFDP1, INSIG1, SPSB3, LSM4, FUCA2, ATP6AP1,
CRTAP, APEX1, TAGLN2, FOXS1, SPARC, EIF4G2, MIEN1, SHC1, SNX17, BIRC5, LARP6, BAX, COX8A, RBX1, HSD17B4, GLS2, HNRNPD, CD81, DYNLRB1, FLOT1, MARCKSL1, POLR2J, ITGAE, FKBP1A, GNG5,
CDC42, SRP14, MAB21L4, ATP5MC2, PGK1, VKORC1, PTMS, LIMK2, CUTA, SNRPC, NELFCD, HDLBP, ITM2C, DNAJC8, CTDNEP1, CCNI, VPS72, SRI, ABLIM1, CLU, ECHS1, TPI1, HSD17B10, RNF187, KRT80,
SERF2, PCLAF, AKR1B1, RTL8C, POLDIP2, PHPT1, MAF1, TRIR, COMMD4, ELAVL1, EMD, PTGES3, UCP2, CBX5, ARF5, SEC61B, PSMB2, PPP1CC, UQCRQ, ATP5F1B, RNF103-CHMP3, TGFB2, MMP24, FKBP1C, SRMS,
ILF2, POLR2E, MDK, STUB1, FHL2, LDHA, PFDN1, BABAM1, ATRAID, DCTN2, ALDH3B1, CNDP2, MYL6, CCNG1, SREBF2, PEBP1, EIF3B, TXNDC5, ARPC1B, PCBP2, EEF1A1, SH3BGRL3, MYH9, RTF2, MRFAP1,
DCTN3, BNIP3L, RBM3, NF2, MYL12B, NME4, PABPC1, SRSF9, MRPL45, CCT3, UQCRH, PSMB6, PCBP4, RPSA, TMA7, POLR2G, STAC, SLC25A39, MYBL2, P4HB, SPG21, SERPINB6, SUN3, MCRS1, TOMM22,
RNPEP, CPNE1, RBP1, ISCU, CKS1B, PRELID1, LMBR1, IGFBP5, RAN, CETN2, FIS1, CMBL, TSPO, COMMD9, EDIL3, TELO2, DYNLT1, VEGFB, MMP2, PRDX5, MORF4L1, PARP6, TMEM219, TAX1BP3, USB1,
NDUFA9, ANAPC5, MAZ, LAMTOR1, BANF1, CMC4, GSTM4, YWHAE, YBX3, TPGS2, PDZD2, ATP5PB, TNNT2, ABHD4, BTN3A3, YPEL1, ACKR3, MICOS10, SMAD2, EIF2AK1, SET, C6orf15, NPM1, CAPNS1, DDB1,
FLOT2, LAMTOR4, AKR7A2, RPL34, PPIA, MAPKAPK2, GNAI2, NAP1L1, COPS4, PSMB4, ECH1, MLEC, TUBB6, BZW2, PHF19, ARLN, COX7A2, PTMA, VPS26B, SHISA5, DAZAP1, SSR2, CDKN2C, CDC25C, ING4,
ANAPC16, TRAPPC1, ERI3, MRPL33, UBE2L3, ANAPC11, BTG2, GTF2A2, MSMO1, COX14, HINT1, POLR2K, CIAO2A, MICALL1, DCBLD2, PDCD5, PPP2R5C, CYB5A, TMED4, CALM3, PDXK, NRM, KDELR2, STOML2, DBI,
TLE5, NDUFS5, IRAK1, FAM3A, PSMA1, MRPS21, KRT81, CSE1L, ATAD3B, GNG12, TK1, MAP2K2, FKBP3, PER3, RAB14, MOSPD3, CDH13, DAB2, PEF1, NDUFS3, UCK1, TXNL4A, PDIA6, ATP6V1F, C1orf53,
APOLD1, CS, SRSF4, LSM14A, TXN2, DMAC2, RPLP1, SUMO2, SELENOF, CYB5R3, TOP2A, RHOBTB3, B4GALT2, LAPTM4B, S100A11, GTF3A, UBE2D4, PKM, BSDC1, DARS2, SLC12A7, PDIA3, GOPC, PSMA7, SELENON,
WSB2, MAGED2, SNRPG, SF1, ILF3, BUD23, RNASEK, HDAC1, MFAP5, LMNA, COA3, CTSA, ATP5PF, STK25, CEP78, MRPL51, PDAP1, RPS20, MCM7, CRYAB, KHDRBS1, MRPL11, SRSF3, HNRNPH1, TGM1,
HAX1, ADAR, ANP32B, RPL6, MPC1, TMEM134, LAMP1, NABP2, PDZD11, DENND5A, HNRNPUL1, COPS6, ZXDB, SKA2, NHP2, PIGT, CIC, VPS35L, SLC25A3, DHCR7, NT5DC2, RTCB, MRPS7, ANXA1, NDUFC1,
SDR39U1, REXO2, PRMT2, L3MBTL2, RIPOR2, TMEM14C, RYK, ELK4, GLO1, PSMB1, CCT2, UQCR10, ERBIN, C1orf122, MELK, HNRNPM, CAP1, CLNS1A, MAP3K7CL, NDUFB11, RPS27A, MXRA8, COX6B1, BEX3, TMED10,
R3HDM1, NAPSA, ATP5F1C, EIF3I, NCKIPSD, PEA15, RPL30, DUS1L, NDUFA10, TMED2, TFRC, BOD1, MAD2L2, MAF, IMPA2, DCTN6, RHOC, CUL7, ERGIC3, STMP1, C12orf75, TMEM225B, SNRNP25, ATP9B, ADI1,
SRP72, WBP2, SYNPO, NUDT21, VTI1B, RARG, RASL10B, ANKRD2, EIF4EBP1, RPL12, NAGLU, IFT122, OS9, RINT1, RPN2, TRAM1, BBC3, HNRNPA2B1, NDUFB8, RNF167, USP5, ENO1, UFC1, LZIC, CFH,
SLC25A1, CAPZA1, SYNC, ATP5F1E, IGBP1, LDHB, STOM, LOC112694756, PFKL, PSMB7, TPST2, TAPBP, KCNJ3, SKP1, HEXA, EIF3J, RETREG2, DDOST, PHGDH, PFN1, NCBP1, MFAP2, ACLY, TIMM17B, SLC35D2,
OIP5, CD151, DDX17, PSMD2, CHD3, HSP90B1, SOD1, CLTC, MVK, RNF115, CHCHD1, HSPE1, MPC2, TMEM237, WNT5B, ARHGAP31, NUCB1, ZKSCAN2, AP2B1, SBDS, VAMP7, ZER1, PLRG1, SHOC1, LAMTOR5,
PHF8, TMPRSS4, NT5C3B, PKN1, SSRP1, CHRAC1, PSMC4, HSBP1, STAT2, MRPS14, MOXD1, MAMDC4, EIPR1, NUBP2, IDH3B, AGPAT1, DDX1, LMAN2, LINC02762, MAPK3, CHMP4B, DPCD, PLPP4, MAPKAP1, EIF5AL1,
SHMT2, TBCD, MTHFD2, SLC2A4RG, OLA1, GLRX3, TMEM14B, TAF11, HEBP2, GPAA1, SLC31A1, RPL3, SMDT1, GNA11, TMUB2, RBFOX2, PPA1, DGCR6L, CREBL2, RPL5, MTURN, UGP2, RPL7, TOMM5, UBE2A,
ZDHHC3, PSMA2, PBXIP1, AKT2, MKNK2, CBX3, BCL7C, FASTK, FADS2, KLHDC3, NEK7, SELENOW, PABPC4, SMG9, TUBB, YIPF4, DUT, CHCHD2, CLIC4, BAG6, SH3KBP1, SEPTIN11, RPN1, NBAS, TSR3,
SNRPA1, LTA4H, SPG7, BEND7, SCX, UROD, COPS9, ETFA, PDLIM2, ARHGAP5, ANP32A, C8orf82, UQCRB, PSME1, KCNN4, PRKDC, MBOAT2, DNAJC3, NR2F2, PRPF8, LOXL4, MYL6B, ANKRD13A, COPE, TEAD2,
NEK6, COQ4, LIX1L, SCARA3, IVD, TOM1, MXD3, MRPL20, CSDC2, MDH1, AMIGO2, VMA22, HDDC2, CTSC, HSPD1, SIRT3, GIPC1, ITGAV, RTRAF, SEC13, EIF3H, TOP3A, CHD4, SLC25A23, PINK1,
SENP3, RPS3A, DNAJC13, DNAJB2, FDXR, NME1-NME2, VDAC3, COX5B, ATP6V0E1, ZNHIT3, RNF138, PSMG2, ATP6V0D1, PGM1, CCDC85C, MC1R, ITPA, USP22, PITPNA, ALPK2, MTHFD1L, U2AF2, RHNO1, CMSS1, TPD52L2,
HSPBP1, NDUFC2, GALNS, PRKAA1, SERBP1, SZRD1, TMEM59, TRIP4, PPME1, TMEM126B, HDAC5, TIMM8B, AIFM1, COMT, RNF10, BMP4, TSEN15, SAE1, PSMD13, HMGB2, RPS8, UNC119B, NDUFB5, IDH1, PSMA5,
TBL1XR1, LSM5, AOPEP, TRIM16, WIPI2, THRA, RAI1, CSNK2B, ORC3, ATPAF2, TSPAN31, MRPS9, SEPTIN2, NDUFB2, PPM1D, CDC37, ANXA11, DRC8, SSNA1, MRPS11, DLAT, XPC, CKAP4, ESYT1, NDUFB6,
TTLL12, PTPRA, NRDC, RFLNB, TRAPPC2L, VPS52, POLR1B, GGH, IDE, GSTK1, C19orf53, SH3BP5, PARD6G, PRNP, PLAC8, GPX1, IFT52, GLB1, MPP7, TOMM7, GOSR1, SF3A3, BCL2L12, DGUOK, RBBP7,
SAMM50, PEPD, CNPY3, ATXN10, STX5, NBEAL1, TREH, PRR13, TUBG1, GTF3C6, NSFL1C, MATR3, EFEMP2, MRPL9, RRM2, IFT22, PRAG1, KDELR1, C8orf33, SVBP, MCCC2, HADHA, MRPS15, AXL, CENPV,
IPO7, RPS7, KCNH8, ACO1, TEX261, TUBA1C, GPC6, MRPL48, RAD23A, EIF3F, NINJ1, OTUD7B, ZMYM3, JPT2, MYCBP, REPIN1, C1D, CYLD, PARP3, LRRN1, NECTIN4, PCNA, DYRK4, ERBB2, EDARADD,
HSDL2, USP25, TMEM258, LSM1, MAGEA3, MGST3, ERGIC2, ARL3, PSMA4, GPR137, TBL1X, GTPBP6, GID8, CAMK1, SMPD1, RAB32, HACD3, SNRNP200, PTGES2, PPP1CA, ADD3, KLC4, KATNAL1, SNRPB, CMC2,
PUS7, PRPF31, LCTL, ADIPOR1, DPF2, ATP5F1A, PPP2R5E, SEL1L3, CAPN2, ABCF2, GRK2, PPA2, TP53, MLF2, CD99, CANX, ZNF395, HOXC11, STX10, DHRS1, CCDC80, CALB2, RMI2, SUPT16H, PRKAR1A,
SNRPD3, MMAB, ZNF404, DCBLD1, SCOC, ZW10, PODNL1, IL13RA1, NUDT16L1, LAMA5, PCGF2, HR, ALPP, NADK, RRAGA, NCOA4, ARMC8, VPS53, PDIA4, DNPEP, COPZ2, WDR59, EXOSC1, CACYBP, VPS29,
VCP, BMP5, SH3D19, NUDT11, FOXM1, SYNJ2BP-COX16, FAIM, RRM1, HADH, HNRNPA1, PFDN5, GXYLT2, MCM5, SARNP, NPHP1, TASOR, RCN1, LSMEM2, ORAI3, YY1, COQ2, UBE2V1, GMCL1, PAFAH1B1, COL16A1,
GNPDA1, HP1BP3, RAVER2, GNB2, QPRT, FXYD6-FXYD2, SSU72, CYBRD1, FIZ1, RPL13A, MICAL2, PIP4K2B, SLC25A26, EMC4, PPM1N, COMMD6, FMNL3, ZCCHC17, ANAPC15, CUEDC2, TMEM218, GTF2H3, PLK2, UBA5, WWC2,
MAGED4B, MRPL49, IFITM3, WDTC1, POLR2F, TMED9, GANAB, PPIL2, CTNND1, PPT1, PPM1M, ZFYVE26, PLS3, UBTF, APH1A, PCYT2, MMP14, BACE2, POLE3, TACC3, UBXN1, MZT2B, NCAPD2, DDAH2, PLCXD1,
NQO1, PHF14, NDUFB1, MOSPD1, RIC8A, EIF3L, SNTA1, ACAA2, SURF4, HDHD5, KIAA0930, MAP3K3, DEK, NEK2, PHLDB1, VDAC1, CCNY, CDC23, HSP90AA1, GNAI1, LCLAT1, ERCC6L, TIGAR, UQCR11, USF2,
SF3B4, TMEM167A, SNRNP40, TMEM97, MRPL19, DNAJC19, TLK2, RPS6, METAP1D, NIPAL3, SOX12, MRPL14, SMARCD1, MEMO1, TESK2, ARFGEF1, COX5A, RAP2B, BPTF, PSMD11, PSENEN, TFE3, ACACA, EPB41L4B, TRIP10,
APMAP, TNNI3

Set: AA-18-GQ83_10uM
Dose=10uM, N-[5-(dimethylamino)pentyl]-5-thiophen-2-yl-1,2-oxazole-3-carboxamide (Novartis, 24859443)
Link: https://pubchem.ncbi.nlm.nih.gov/compound/24859443
